MGS669 Human vast lat heat stressed v cont GSE12474
Homo sapiens, Enrichr library SysMyo Muscle Gene Sets

Study: GSE12474
Set type: genes differentially expressed in disease samples or models against controls
Resource: http://sys-myo.rhcloud.com/

Up-regulated or higher (207):
NANS, USP16, LCMT1, C1orf54, NELFE, HINT1P1, C18ORF21, COMMD8, PPA2, ANAPC11, CD59, MRPL48, LINC00844, SNRPB2, INTS12, NDUFB6, EIF4E2, TXNDC9, CYSTM1, AP2S1, PDCD10, LSM7, NTMT1, ATP5F1C, CFL2,
SELENOK, TMEM126B, NAA20, PNPLA8, COX6C, C1orf122, CMC2, SUB1, COPS9, MRPL33, RPF2, CIAO2B, GIN1, ATP5ME, GTF3A, NDUFA12, ST6GALNAC4, TAX1BP1, COX6B1, MED31, C19orf53, VTA1, ZDHHC16, CCT2, CCDC85B,
EIF3E, COX7A2P2, COPS2, MRPL15, ATP5MC1, EMC7, OXSM, PTRHD1, ANAPC10, NTAN1, NDUFA6, PTRH2, NDUFAB1, TXNDC17, SF3B6, UFC1, NHP2, MCTS1, LAMTOR5, CHCHD1, NAA38, SSR4, ECI2, ZCRB1, ROMO1,
CLEC2B, SRM, H2AZ1, GLRX, ACP1, BUD31, HINT1, LAMTOR2, TCEAL1, TP53TG1, EBNA1BP2, ZNHIT1, MRPL22, NDUFA2, ATP6V1D, SLC33A2, YAE1, SCNM1, FASTKD2, MS4A6A, MRPL17, SLC35B1, SNRPD2, HRAS, PSMB7,
MRPL21, POLR2I, PFDN5, GADD45GIP1, DCTN3, NOSIP, ATP5MG, NOP10, NIT2, SCAND1, GLRX2, NDUFS5, COX5B, LYPLAL1, ARL6IP5, APOO, EIF2A, POLR2J, OST4, MRPL11, PBDC1, NDUFB1, EDF1, CWC15, COMMD1,
RPS4Y1, RIDA, EIF1AY, COPS4, AL590762.6, NDUFA3, MRPL46, VPS25, TXN, JTB, MRPL3, SSX2IP, GOLT1B, AUH, C1orf50, DCTN6, TRIAP1, UQCRQ, EMC3, MRPL58, RETREG1, URB1-DT, TATDN1P1, NOP58, VPS29,
DNAJC19P9, MDH1, MED11, MZT2A, MRPS22, PFDN4, PTS, NDUFS6, MCEE, ACOT8, MZT2B, COA3, MRPL47, CRIPT, C10orf71-AS1, TMEM126A, LSM1, SOD1, TYW3, EMC9, PDHB, SLIRP, NOL7, NDUFB9, ALDH1A2,
TTLL11, VAMP7, POP4, UXT, NDUFB7, NDUFB2, ATP5MGP2, EXOSC4, AC012146.7, EMC4, DYNLT1, COX7A2, MRPL54, RAB5IF, BLOC1S2, MRPL1, RP11-10A14.4, LPAR6, RPS24, RP11-620J15.3, DANCR, MME, GUK1, SNRNP25, SMOC2,
ATP5MJ, POP7, ANGPTL1, WASHC3, MRPL14, ALG14, MRPL27
